Gene list: BRD-K02708799_GSK-1059615_A375_24_h_1.11_um
Species: Homo sapiens
Database: Harmonizome dataset LINCS L1000 CMAP Signatures of Differentially Expressed Genes for Small Molecules
Set type: small molecule perturbation
Association: gene-small molecule associations by differential expression of gene following small molecule perturbation
Measurement: gene expression by L1000 assay

Increased expression (307):
1060P11.3, A2M, AAMDC, ABCC3, ACVR1, ADCY1, ADD3, AGTPBP1, AHNAK2, ALDOA, ANK3, ANXA4, AP1G2, APOL1, APOLD1, ARAP2, ASMTL, ASS1, ATM, BAG6, BAX, BBLN, BEX1, BEX4, BTBD3,
BTG1, C1RL, C4BPA, CALCOCO1, CASP1, CASP10, CAV1, CCDC92, CCND2, CCNG1, CCNG2, CCP110, CCPG1, CD55, CD99, CDH11, CDIPT, CDK19, CDK5RAP3, CDKN1B, CEMIP, CFB, CHAC1, CHI3L1, CIAO3,
CIRBP, CKAP4, CLEC11A, CLEC2B, CLNS1A, COL11A1, COL1A1, COL5A2, COLGALT2, COQ8A, CORO1A, CREB3L1, CRISP3, CSNK1D, CTDSP2, CTSA, CTSK, CXCL14, CXCL5, DCN, DDIT3, DDR2, DEPP1, DEPTOR, DHCR7,
DHRS3, DKK1, DKK3, DMAC2L, DNAJB2, DNAJC12, DPYSL3, EFNB2, EIF4B, EMP1, EPS8, ERBB3, ETV1, F13A1, F5, FGG, FNBP1, FOXN3, FOXO4, FZD6, FZD7, GAB2, GABARAPL1, GAS6, GBP2,
GFUS, GLUL, GNAQ, GOLGA8A, GOLGA8B, GOLGB1, GPATCH8, GPNMB, GRIA2, GSDMB, GSN, GSTT1, GUSBP3, GYG2, H2AC6, H2BC12, H2BC12L, H2BC5, HCP5, HDAC5, HDAC6, HERPUD1, HLA-B, HLA-DOB, HLA-DPA1,
HLA-DPB1, HLA-DQA1, HLA-DQB1, HLA-DRA, HLA-E, HLA-F, HOOK2, IDS, IFI44L, IFI6, IFITM1, IGBP1, IGF1R, IGF2BP3, IGFBP5, IGHM, IGKV3-20, IGL, IGLJ3, IRF9, IRS1, IRS2, ITPR2, JARID2, JUP,
KCTD14, KLF5, KLK10, KRT19, LAMP5, LCN2, LEF1, LETMD1, LGALS1, LGALS3, LHFPL6, LIMCH1, LOC100272216, LOC399491, LOX, LRRC15, LRRC17, LTBP3, LY96, LYPD1, LYZ, MAGED1, MAGED2, MAN2A2, MAP1B,
MEIS1, MFAP5, MINDY1, MMP1, MSLN, MTSS1, MUC16, MVP, MXI1, MXRA5, MYRF, MZF1, N4BP2L2, NBR1, NCALD, NEAT1, NELL2, NONO, NOP53, NPDC1, NPIPB3, NR4A2, NSG1, NTM, NUPR1,
OBSL1, OFD1, OGT, OLFM1, OLFM4, OPHN1, ORAI3, ORM1, OS9, PAK1, PBXIP1, PCMTD2, PCSK1, PDCD4, PEG3, PFDN5, PHIP, PIK3C2B, PIK3IP1, PKD1P1, PLAAT4, PLCB4, PLXNC1, PNKP, PNRC1,
POLD4, PPM1H, PRAF2, PRAME, PRUNE2, PTCH1, PTGS1, PTN, PTP4A3, PTPRG, RALGDS, RASGRP1, RETREG1, ROBO1, RPL39L, RRP12, SAT1, SCD5, SEC31A, SEL1L, SERINC3, SERPINF1, SEZ6L2, SFRP1, SH3YL1,
SHC1, SLC12A2, SLC27A3, SLC2A10, SLC35E2B, SLC38A10, SMARCA1, SNHG32, SOD2, SPATA20, SPINK1, SRRM2, SST, ST18, ST6GAL1, ST6GALNAC2, ST6GALNAC5, STIMATE, STK38L, STS, STX1A, SULF1, SULT1A1, SULT1C2, SYBU,
TBX3, TCTN1, TENT5A, TFPI, TGFBI, THBS2, THBS3, TMC5, TMED3, TMEM45A, TMOD1, TPGS2, TPP1, TRIM2, TRIM22, TRPS1, TSC2, TSC22D1, TSPAN7, TST, TXNIP, VCAN, VPS13C, WDR13, WDR45,
WDTC1, WIPI1, XYLT1, YPEL5, ZDHHC11, ZFPM2, ZSCAN18

Decreased expression (223):
ABCE1, ABCG2, ADI1, ADIRF, ADM, ADRB2, AK4, ANP32E, ANPEP, ANXA3, APOC1, AQP3, ARHGDIB, ARHGEF6, ARPC5L, ASNS, ATAD2, AURKA, B4GALT5, BRCA1, BST2, C7, CA12, CAP1, CCDC86,
CCNA2, CCND3, CCNE2, CD24, CDC20, CDC25A, CDC42, CDC6, CDK1, CDKN3, CKS2, CLU, CMC2, COL4A2, CPVL, CRYAB, CSTA, CXCL6, CYB5A, CYCS, DBF4, DEFB1, DIPK1A, DNASE1L3, DTL,
DYNLT1, EBNA1BP2, EBP, EFEMP1, EIF4A3, EIF4E, EMX2, ENO1, ENPP2, EPHA3, ETF1, EZR, FABP5, FAM162A, FEN1, FKBP11, GABRE, GINS1, GINS2, GPX3, H2AX, H2AZ1, HDGFL3, HIGD1A, HNRNPAB,
HOXA5, HOXC10, HPRT1, HSP90AA1, HSPA14, HSPA8, HSPB8, HSPD1, HSPE1, HSPH1, IARS1, IGFBP6, KCNJ16, KCTD12, KPNA2, KRT14, KRT15, KRT5, KRT7, LBR, LMNB1, MAD2L1, MAGEA3, MAGEA6, MARCKS,
MCM10, MCM4, MCM6, MCUR1, MELK, MICALL1, MLLT11, MME, MSMB, MT1G, MT1M, MT1X, MTHFD2, MYBL2, MYBPC1, MYLK, NAT1, NEFL, NKX3-1, NLRP2, NT5DC2, NUSAP1, NXT1, PAICS, PARP2,
PAX5, PBK, PCLAF, PCNA, PCOLCE2, PDE2A, PDSS1, PDZK1, PEA15, PFKFB3, PFKP, PGAM1, PGK1, PIP, PNP, POLE2, POLR3G, POP4, PPIF, PRKCA, PRR15L, PSTPIP2, PTGDS, RAB4A, RARRES1,
RFC4, RGS13, RGS2, RPA3, RPIA, RPS11, RPS6KA1, RRAS2, RRM2, RUVBL1, S100A10, S100A2, S100A8, S100A9, SACS, SCGB2A2, SDC2, SDHB, SEPHS1, SGK1, SHCBP1, SKP2, SLC1A1, SLC27A2, SLC2A5,
SLC35F2, SLC39A8, SLC5A6, SLC7A5, SMCO4, SNRPB, SNRPG, SNX10, SPC25, SRSF3, SRSF7, STK17A, STMN1, SUMO3, SYNCRIP, TACC1, TF, TFAM, TFAP2B, TFF3, TFRC, TGFBR2, TGFBR3, TIPIN, TJP2,
TM4SF1, TMEM176B, TMEM70, TMPO, TPM4, TRIAP1, TRIP13, TUBG1, TWF1, TYMS, UQCRFS1, USP14, VBP1, VCAM1, VDAC1, VGLL4, VOPP1, VRK1, WSB2, WT1, ZFP36L1, ZMYM2, ZNF22
